CPC020 MCF7 24H-BRD-K16533489-10.0
Homo sapiens, Enrichr library LINCS L1000 Chem Pert

Set type: genes differentially expressed after treatment with a drug or compound
Resource: https://clue.io/

Up-regulated or higher (69):
ABCA1, ACTG1, ADH5, AKR1B1, ALMS1, APBB2, ARHGAP33, ARID5B, ATG10, ATP6V0E1, BHLHE40, CACNA1I, CACNG4, CACNG5, CASP6, CCL25, CCR9, CDC42EP4, CEP85, CHMP1B, CLDN7, CMAS, CNPY2, COMMD8, CYP1A2,
DBH, DICER1, DTNA, ERLIN1, FAIM, FBXL12, FOXC2, FOXM1, GAS2, GNL3LP1, HAVCR1, HEMK1, HNF4G, HOMER2, HSD17B11, HSP90B1, HSPH1, IGHM, ITGB5, JPT2, KDM4A, MELK, MVB12B, MYO1F, NABP1,
NFKBIB, NPR2, NPTN, NR3C1, PKP3, PLCE1, PPP2R5D, PRL, PTK2B, SH3BP5, SMC1A, SYK, SYNGR3, TBC1D1, UBQLN2, ULK2, ZC3H7B, ZNF586, ZWILCH

Down-regulated or lower (55):
- ACOT7 (acyl-CoA thioesterase 7)
- ADAM3A (ADAM metallopeptidase domain 3A (pseudogene))
- ADAM5 (ADAM metallopeptidase domain 5 (pseudogene))
- ANXA2 (annexin A2)
- ARHGAP35 (Rho GTPase activating protein 35)
- ASB1 (ankyrin repeat and SOCS box containing 1)
- ASF1A (anti-silencing function 1A histone chaperone)
- ASMT (acetylserotonin O-methyltransferase)
- ATP6V0E1 (ATPase H+ transporting V0 subunit e1)
- ATP9A (ATPase phospholipid transporting 9A)
- B4GALT7 (beta-1,4-galactosyltransferase 7)
- BABAM2 (BRISC and BRCA1 A complex member 2)
- BRD4 (bromodomain containing 4)
- CD47 (CD47 molecule)
- CDH18 (cadherin 18)
- CDK16 (cyclin dependent kinase 16)
- CIZ1 (CDKN1A interacting zinc finger protein 1)
- CLSTN1 (calsyntenin 1)
- CLTA (clathrin light chain A)
- DAXX (death domain associated protein)
- DEGS1 (delta 4-desaturase, sphingolipid 1)
- DUSP3 (dual specificity phosphatase 3)
- DYNLL1 (dynein light chain LC8-type 1)
- DYRK1B (dual specificity tyrosine phosphorylation regulated kinase 1B)
- EEF1D (eukaryotic translation elongation factor 1 delta)
- FBRS (fibrosin)
- FLJ11292
- FRMD4B (FERM domain containing 4B)
- GFI1B (growth factor independent 1B transcriptional repressor)
- GGNBP2 (gametogenetin binding protein 2)
- GNB5 (G protein subunit beta 5)
- GPRASP3 (G protein-coupled receptor associated sorting protein family member 3)
- IL1R1 (interleukin 1 receptor type 1)
- LINC01565 (long independently transcribed non-coding RNA 1565)
- MNAT1 (MNAT1 component of CDK activating kinase)
- NRG1 (neuregulin 1)
- OXCT1 (3-oxoacid CoA-transferase 1)
- PAIP1 (poly(A) binding protein interacting protein 1)
- PIGF (phosphatidylinositol glycan anchor biosynthesis class F)
- POLR1HASP (POLR1H antisense, pseudogene)
- ST6GAL1 (ST6 beta-galactoside alpha-2,6-sialyltransferase 1)
- STAT5B (signal transducer and activator of transcription 5B)
- TIMM17B (translocase of inner mitochondrial membrane 17B)
- ZNF839 (zinc finger protein 839)
- ZNF84 (zinc finger protein 84)
- ZNF93 (zinc finger protein 93)
- ZNHIT1 (zinc finger HIT-type containing 1)
- ZNRF4 (zinc and ring finger 4)
- ZP2 (zona pellucida glycoprotein 2)
- ZPBP (zona pellucida binding protein)
- ZRSR2 (zinc finger CCCH-type, RNA binding motif and serine/arginine rich 2)
- ZSCAN12 (zinc finger and SCAN domain containing 12)
- ZSCAN16 (zinc finger and SCAN domain containing 16)
- ZYX (zyxin)
- ZZEF1 (zinc finger ZZ-type and EF-hand domain containing 1)
